Organism: Homo sapiens
Source: Harmonizome dataset CMAP Signatures of Differentially Expressed Genes for Small Molecules
Set type: small molecule perturbation
Association: gene-small molecule associations by differential expression of gene following small molecule perturbation
Measurement: gene expression by microarray

Increased expression (100):
- ABCG2 (ATP binding cassette subfamily G member 2 (JR blood group))
- AGGF1 (angiogenic factor with G-patch and FHA domains 1)
- ALDH1L1 (aldehyde dehydrogenase 1 family member L1)
- APBA3 (amyloid beta precursor protein binding family A member 3)
- AQP2 (aquaporin 2)
- ARHGAP32 (Rho GTPase activating protein 32)
- ATXN2 (ataxin 2)
- BBOF1 (basal body orientation factor 1)
- BLTP1 (bridge-like lipid transfer protein family member 1)
- BMP7 (bone morphogenetic protein 7)
- CACNG4 (calcium voltage-gated channel auxiliary subunit gamma 4)
- CALML3 (calmodulin like 3)
- CCS (copper chaperone for superoxide dismutase)
- CD70 (CD70 molecule)
- CD79A (CD79a molecule)
- CDCP1 (CUB domain containing protein 1)
- CELA3A (chymotrypsin like elastase 3A)
- CHPF2 (chondroitin polymerizing factor 2)
- CIITA (class II major histocompatibility complex transactivator)
- CLN8 (CLN8 transmembrane ER and ERGIC protein)
- CNOT4 (CCR4-NOT transcription complex subunit 4)
- CRAT (carnitine O-acetyltransferase)
- CRYAB (crystallin alpha B)
- DDAH2 (DDAH family member 2, ADMA-independent)
- DEAF1 (DEAF1 transcription factor)
- DEF8 (differentially expressed in FDCP 8 homolog)
- DENND6B (DENN domain containing 6B)
- EEF1A2 (eukaryotic translation elongation factor 1 alpha 2)
- EFCAB14 (EF-hand calcium binding domain 14)
- EHD1 (EH domain containing 1)
- FBLN1 (fibulin 1)
- FSCN3 (fascin actin-bundling protein 3)
- GGA2 (golgi associated, gamma adaptin ear containing, ARF binding protein 2)
- GNAS (GNAS complex locus)
- GRIN2B (glutamate ionotropic receptor NMDA type subunit 2B)
- GSDMD (gasdermin D)
- GYPB (glycophorin B (MNS blood group))
- HDAC5 (histone deacetylase 5)
- HDGFL3 (HDGF like 3)
- HIVEP2 (HIVEP zinc finger 2)
- HK2 (hexokinase 2)
- HNF1A (HNF1 homeobox A)
- HOMER1 (homer scaffold protein 1)
- HSF1 (heat shock transcription factor 1)
- ITGAX (integrin subunit alpha X)
- KCTD13 (potassium channel tetramerization domain containing 13)
- KDELR3 (KDEL endoplasmic reticulum protein retention receptor 3)
- KIR2DL5A (killer cell immunoglobulin like receptor, two Ig domains and long cytoplasmic tail 5A)
- LETM1 (leucine zipper and EF-hand containing transmembrane protein 1)
- LZTS3 (leucine zipper tumor suppressor family member 3)
- MARCKS (myristoylated alanine rich protein kinase C substrate)
- MB (myoglobin)
- MC1R (melanocortin 1 receptor)
- METTL13 (methyltransferase 13, eEF1A N-terminus and K55)
- NOL12 (nucleolar protein 12)
- NR2F2 (nuclear receptor subfamily 2 group F member 2)
- NR4A2 (nuclear receptor subfamily 4 group A member 2)
- NR4A3 (nuclear receptor subfamily 4 group A member 3)
- NSMF (NMDA receptor synaptonuclear signaling and neuronal migration factor)
- NUCB1 (nucleobindin 1)
- OGFRL1 (opioid growth factor receptor like 1)
- PAFAH1B3 (platelet activating factor acetylhydrolase 1b catalytic subunit 3)
- PALM (paralemmin)
- PCOTH (prostate and testis expressed opposite C1QTNF9B and MIPEP)
- PIK3C2B (phosphatidylinositol-4-phosphate 3-kinase catalytic subunit type 2 beta)
- PLIN2 (perilipin 2)
- PPIL2 (peptidylprolyl isomerase like 2)
- PSG6 (pregnancy specific beta-1-glycoprotein 6)
- RAB11B (RAB11B, member RAS oncogene family)
- RECQL5 (RecQ like helicase 5)
- RHBDF1 (rhomboid 5 homolog 1)
- RHOT2 (ras homolog family member T2)
- RNF123 (ring finger protein 123)
- SCARB2 (scavenger receptor class B member 2)
- SCYL3 (SCY1 like pseudokinase 3)
- SEC31B (SEC31 homolog B, COPII component)
- SEZ6L (seizure related 6 homolog like)
- SIGLEC15 (sialic acid binding Ig like lectin 15)
- SIGLEC7 (sialic acid binding Ig like lectin 7)
- SLC28A2 (solute carrier family 28 member 2)
- SLC9A1 (solute carrier family 9 member A1)
- SNTA1 (syntrophin alpha 1)
- SPANXC (SPANX family member C)
- SPG7 (SPG7 matrix AAA peptidase subunit, paraplegin)
- STK25 (serine/threonine kinase 25)
- TEAD4 (TEA domain transcription factor 4)
- THBS3 (thrombospondin 3)
- TK2 (thymidine kinase 2)
- TLE1 (TLE family member 1, transcriptional corepressor)
- TMOD1 (tropomodulin 1)
- TMSB4Y (thymosin beta 4 Y-linked)
- TNNT1 (troponin T1, slow skeletal type)
- TPCN1 (two pore segment channel 1)
- TPSAB1 (tryptase alpha/beta 1)
- TRAF1 (TNF receptor associated factor 1)
- TRAPPC12 (trafficking protein particle complex subunit 12)
- TSFM (Ts translation elongation factor, mitochondrial)
- VILL (villin like)
- ZNF236 (zinc finger protein 236)
- ZNF518A (zinc finger protein 518A)

Decreased expression (100):
ACOT9, ACVR1, ALDH18A1, ALPK1, ARMC1, ARMC7, ATP5MC1, AVEN, BRD9, BST2, BTK, CAPN1, CARD9, CBL, CBR1, CD151, CDC50A, CEP55, CFAP74, CLDND1, CMTR1, COA7, CORO7, CRIP1, CSTF3,
CTDNEP1, CTNNBL1, DDT, DDX54, DRAP1, EGLN2, EIF2S3, EMC2, EXOC5, EXOSC9, FAM174C, FBXL4, FBXW4, FPGS, FUBP3, GNA13, GNL2, GPS1, GSTA4, GTF3C4, H2AC25, H2BC12L, H2BC7, IDH3A, IL18,
KCTD20, KIFC1, LIMD2, LMAN2L, MAD2L1BP, MED17, MFSD12, MINDY3, MORC3, MPV17, MRGBP, MYNN, NAA50, NR1H2, NUP58, NUP93, PAK1IP1, PARG, PCDHGB5, PFKFB3, PJA2, POGLUT1, POTEKP, PRPF39, PSMC4,
RAB8B, RIN1, RUVBL1, SAC3D1, SEC61B, SLC22A14, SLC39A1, STIP1, STYXL1, TAF12, TBL3, TCTN2, TGM5, TIAM2, TMEM14A, TMX2, TRAPPC2L, TRIM9, TSPYL1, TVP23B, USP8, WDR41, WDR76, ZNF304, ZNF426

Set: Prestwick-559-1728
